Phenobarbital-54 mg/kg in Water-Rat-Liver-3d
Rattus norvegicus, Enrichr library DrugMatrix

Set type: genes differentially expressed in rat or human cells and tissues after a compound
Resource: https://ntp.niehs.nih.gov/drugmatrix/

Up-regulated or higher (332):
Calm2, Cyp2c6, Mrpl14, Ddc, Plrg1, Gclm, Hao2, Rab5if, Grpel1, Rps8, Atp6v1f, Rps19, Nedd8, Ran, Zfyve21, Bri3, Glrx3, Atp5mc3, Popdc2, Memo1, Hsd17b10, Camk1, Cdh17, Pop5, Hspb8,
Slc22a7, Polr2f, Hibadh, Rcl1, Fth1, Slc46a1, Fads2, Tnf, SULT1C1, Mmp14, Mrpl9, Kcna2, Atp5pb, Dusp2, Mgmt, Papss1, Mpc1, Timm8a1, Ciao2a, Hmgb1, Cept1, Phpt1, Apcs, Commd6, Stmn1,
Gnpnat1, Cpq, Ccs, Mrpl16, Rps3a, Gcgr, Cox18, C3, Ywhah, Rab11a, G0s2, Pklr, Hsd3b7, Slc39a4, Pabir1, Adora3, Bet1, C4bpa, Pnpt1, Tmt1a, Cdc50a, G6pc1, UGT1A6, Katnbl1, Commd5,
Atp5f1a, Eif2s2, Ces1c, Higd2a, Uqcrh, Ugp2, Upb1, S100a16, C10h5orf15, Perp, Sar1b, Npc2, Ndufb11, Cmbl, Cd74, Psmd2, Tpsb2, Cyp51, Ubl3, Urod, RGD1564906, Cyp1b1, Klkb1, Jade1, Galnt11,
Ephx2, Cxcl9, Rnls, Aox1, Cox5a, Mrps23, Emc3, Pfdn5, Atp5f1c, Rpsa, Sdhd, Rnf139, Psmb3, Prdx4, Rida, Lamtor1, Lactb2, Papolb, Tbca, Bckdhb, Rnh1, Clns1a, Mrps5, Cox7b, Vps29,
Txndc12, Sars1, Msmo1, Cyp2c22, Psme1, Hmga2, Tmem208, Pef1, Apoa1, C2, Gc, Btf3, Akr7a3, Tnfsf12, Selenoh, Rps5, Cyp3a23-3a1, Hspe1, Id2, Arpc1a, Cisd1, Retsat, Ephx1, Psmb7, Yrdc,
RGD1309362, Nlgn2, Slc2a5, Echdc2, Cyp2a2, Alas1, Vkorc1, Atp5po, Ssr3, Fkbp11, Gdf11, Atp5mc2, Tmed2, Dnpep, Lyplal1, Gtf2h5, Stmp1, Ltap1, Cldn3, Abcc2, Manf, Serpina3c, Amacr, Yipf5, Wdr12,
Serpina10, Pcbp1, Ndfip1, Dstn, Rpl29, Rps17, Timm17b, Hsd17b2, Erlin1, Cops4, Rdh16, Fgb, Tnfrsf9, Vps51, Folr1, Suclg1, Rbp1, C18h18orf32, Tmem205, Pecr, Anapc2, Oas1k, Gpat4, Atp5f1d, Urah,
Acox2, Selenof, Slc22a18, Eci3, Ugt2b15, Eif3g, Pgrmc1, Mbl1, Crem, Sephs2, Osbpl9, Adra1b, Hdip1, Ftcd, Apoa2, Decr1, Hadhb, Alb, Tpd52l2, Cbr4, Mterf4, LOC100910973, Rpap3, Tmem11, Psmb9,
Cstb, Acads, Cyb5a, Fads1, Ppp1ca, Gsta3, Ntmt1, Mrps28, Timm10, Gstt3, Reep6, Cox14, Vps25, Nqo1, Smad5, Psma2, Hadh, Dusp11, Tmem223, Adh4, Rnaset2, Psmb4, Babam2, Naxd, Prdx2,
Pld2, Mrps7, Psma6, RGD1565157, Eif2s1, Txndc15, Selenop, Auh, Inmt, Ppie, Banf1, Mgat3, Orm1, Tmem176a, Tspan12, Flna, Psmb10, Mrpl18, Ibsp, Pgcka1, RT1-Da, Rarres2, Tbce, Stap2, Dnaja2,
Apoe, Akr1c14, Usp18, Sub1, Hibch, Proc, Nptxr, Cryzl1, Gsta2, Selenow, Psma5, Faap24, Rpl32, Cib2, Rhoc, Sc5d, Cfap126, Naxe, Cmc1, Nfe2l2, Glod5, Tacr1, Mrps14, Dapk1, Cyp2c11,
Pfdn1, Arf5, Scn4a, Fmo5, Timcc, Nme1, Shmt2, Hoga1, Tstd2, C1h11orf58, Acat1, Grhpr, Ppp4r3a, C5h1orf210, Lypla1, Ssr4, Rrp7a, Pdcd6ip, Mrpl32, Mrpl53, Dohh, Tagln2, Ghdc, Uxt, Txn1,
Rps10, Arl1, Jagn1, Scp2, Pdcd6, CES5, Fetub

Down-regulated or lower (268):
Acp2, Plau, Smim14, Acsl4, Sult2a1, Cxcl1, Ndufb8, Polg2, Apoc1, Erp29, Asgr2, Tst, Papss2, Fabp1, Furin, Ndufs7, Plpp3, Cyp7a1, Depp1, Mif, Hp, LOC100125365, Slc38a2, Esd, Apoa5,
Egfr, HSD3B, Spp2, Yipf1, Tent2, Akr1a1, C17h6orf62-ps1, Mrfap1, Egln1, Tpt1, Rpl18, Klf9, Phb2, Ivns1abp, Cavin3, Mdfic, Slc27a2, Pdia4, Tat, Sod1, Ldha, Copa, Ndufb5, Cpn1, Bmal1,
Slpi, Anapc5, Adtrp, Slc25a25, Fmo3, Dnajc3, Map2k5, Fbxw11, Hsd17b6, Ugdh, Ctdsp1, C9, Isca2, Pdia5, LOC685548, Rnase4, Cuta, Dlc1, Itih3, Rpl23, Mtarc2, Vtn, Rpl10a, Atp1b1, Kank1,
Dio1, Dpm2, Tmed9, Akr1d1, Fh, Adh1c, Wbp2, Slc25a30, Sumo3, Sult1a1, Serping1, Serp1, Sdf4, Snrnp25, Mal2, Dcxr, Fbxo9, Stac3, Cyp3a18, Wbp1l, Trap1, F10, Csad, Azgp1, Rps11,
Uso1, Vegfa, Gstm1, Ppa1, Tprg1l, Rab29, Gnb1, Lyve1, Abcc6, Rpl12, Kat2b, Abhd14b, Hspa8, Atp6ap2, Scarb1, Ubl4a, Plbd2, Cfi, Xpo7, Sert1, Cyp2e1, Mrps12, Churc1, Cp, Tmed7,
Pdia3, Ccl6, Ip6k1, Txnip, Acly, Psmg1, Osgin1, C13h1orf115, Tfrc, Lrpprc, Optn, Immt, Rnf10, Tsc22d1, Canx, Fmo1, Pck1, Pigr, Sod2, Plg, Spcs3, Zfand6, Gck, Nudt4, Acaa2,
Dgat2, Acy1, Slc40a1, Hspa5, C1qc, Cdip1, Lcat, Lamp1, Mat1a, Ang, Xylb, Cxxc5, Pttg1ip, Ppp1r3c, Carhsp1, Pts, Ca3, Micos10, Hacl1, Eef1b2, Ahcy, Cpt1a, Aldh3a2, Igfbp3, Cpb2,
Acaa1b, Coa5, Gnmt, Pnrc1, Pkdcc, Pitpnb, F5, Hmgn1, Nrbp2, Rps15, Cd302, Pmvk, Abcb11, Cops9, Sds, Rmnd5a, Col18a1, Dexi, C1qbp, Acox1, Slc16a1, Pah, Tle5, Sult1e1, Cycs,
Mpnd, Tubb4b, LOC120101643, Serpina3n, P4hb, Sparc, Prodh1, Npm1, Diaph1, Tsku, Ammecr1l, Lrp1, Avpr1a, Rps6, Rpl39, Gda, Ece1, Snx3, Arap1, Cdv3l1, Dab2ip, Thbs4, Rps20, Ndufb7, Cyp1a2,
Zfp36l1, Rpl6, Psme2, Insig2, Comt, Dyrk2, Nedd4, Marchf6, Gk, Tmem14c, Pon1, H1f0, Srd5a1, Cisd3, Asgr1, Ndufa5, Cth, Slc6a13, Eif5, Reln, Nipsnap1, Atp5mc1, Serpind1, Nfib, Serbp1,
Clpx, Pemt, Lamp2, Mvk, Msrb1, Nupr1, Kynu, Hrg, Ccdc47, Cdo1, Cyp2f4, Rdh7, Etf1, Gamt, Rnf8, LOC679725, Thada, Prkd3
